ALK DRUGINHIBITION HUMAN GSE50803 SAMPLE 1957
Homo sapiens, KEA3, kinase perturbations GEO library

Content: genes that change after a single kinase is perturbed (GEO study)

Genes (374):
AATF ABCE1 ABHD17C ACSL1 ADAM19 AHSA1 ALAS1 ALKAL2 ALKBH2 AMD1 ANXA3 AQP9 ARF4 ARHGAP15 ARPC1B ARPC5L ATIC ATP13A3 AUP1 BATF3 BAZ1A BCL2A1 BCL3 BCL6 BHLHE40
BIRC3 BOLA2 BOLA2B BYSL BZW1 BZW2 C14orf119 C1QBP CASP4 CCDC71L CCDC86 CCL20 CCND3 CCT2 CCT6A CCT7 CCT8 CD163 CD274 CD300A CD300C CD93 CDC123 CDK5RAP2 CDV3
CEBPB CEBPZ CEMIP CHST11 CHST2 CHSY1 CIAO2B CLIC1 CMAHP CNBP COL6A3 CST7 CTBP2 CTSB CTSL CYTIP DCTD DCTPP1 DDIT4 DDX21 DDX24 DEGS1 DHX15 DIMT1 DKC1
DNAJA1 DNAJB11 DNTTIP2 DPY19L1 DTX3L DUSP6 DYNLT1 EBPL EEF1E1 EGR1 EIF1AX EIF2S1 EIF3B EIF4A3 EIF6 ELOC EMG1 ENOPH1 EPAS1 ETF1 EXOSC4 FABP5 FAM107B FASTKD3 FBN1
FCER1G FKBP11 FLOT1 FXYD5 G0S2 GADD45A GADD45B GALNT2 GALNT3 GAR1 GARS1 GAS1 GEMIN5 GEMIN6 GGCT GLUD1 GNG10 GNL2 GNL3 GNPNAT1 GPR84 GRPEL1 GSAP GSTO1 GTF2H2
GTPBP4 GYG1 GZMA GZMB HIF1A HK1 HNRNPAB HNRNPF HPCAL1 HS3ST3A1 HS3ST3B1 HS6ST1 HSD17B7 HSPA1A HSPA1B HSPA5 HSPE1 ID2 ID2B IER2 IER3 IFI16 IFNGR1 IL1R2 IL1RAP
IL2RA IL2RB IL6R IMP3 IMP4 INTS13 IRF2BPL IRF8 JUNB KARS1 KIF21B KIR2DL4 KLF10 LAMB1 LCP1 LIMK2 LIMS3 LINC01000 LINC01002 LOC100505500 LOC731424 LRP10 LYAR LYPLA1 MAK16
MALL MAP3K20 MAT2A METTL5 MFF MGC12916 MLKL MRFAP1 MRPL3 MRPL33 MRPL36 MRPS17 MRPS23 MRPS30 MTUS1 MYBPC2 MYC MYO1G NAA50 NAMPT NCBP2AS2 NCOA7 NDRG1 NDUFS6 NEDD8
NFIL3 NFKBIA NFKBIZ NGRN NHP2 NIFK NIP7 NKG7 NLRP7 NMI NOAZFP NOB1 NOC3L NOD2 NOLC1 NOP10 NOP16 NOP2 NOP56 NOP58 NPC1 NSMCE1 NSUN2 NXT1 ODC1
PA2G4 PALM2AKAP2 PCBP1 PDCD2L PDIA6 PFDN2 PFKFB3 PGS1 PIGY PIK3AP1 PITPNB PLA2G4A PLAUR PLD6 PLGRKT PLSCR1 PNO1 PNP PNPT1 POLR1C POLR1G POP7 PPA1 PPAN PPIB
PPIF PPRC1 PRDX4 PRELID1 PRF1 PRNP PSMA6 PTGES3 PTMAP5 PTRH2 PUS7 PWP1 RAC2 RASA2 RBMS1 RCAN2 RFTN1 RGS16 RGS2 RND3 RNF138 RNF149 RPF2 RPIA RPL22L1
RPL36AL RPL7L1 RRS1 RUBCNL RUVBL1 RXYLT1 SAT1 SEH1L SELPLG SEMA4B SERBP1 SERPINB1 SERPINB3 SERPINB4 SGK1 SH2D2A SH3BP5 SINHCAF SLC19A2 SLC1A5 SLC20A1 SLC25A32 SLC25A33 SLC26A4 SLC27A2
SLC2A14 SLC2A3 SLC39A10 SLC39A4 SLC43A3 SLC51A SLC7A5 SLCO4A1 SLIRP SMIM15 SNHG15 SNHG16 SNHG17 SOCS3 SPHK1 SRM SRP19 SRSF7 SRXN1 STAT3 STEAP1 STING1 STK17A SYNCRIP TAF9
TFRC TGM2 THAP12 THUMPD2 TIFA TIMP1 TM4SF1 TMEM185B TMEM260 TNFRSF10D TNFRSF21 TNFRSF8 TNS3 TOMM40 TOMM5 TOMM6 TOP1 TPI1 TRIAP1 TRIM27 TRMT10C TRMT6 TSR1 TUBA4A TWF1
TXLNG TXNDC5 UAP1 UBE2N UBE2Q2 UCK2 UGCG UHRF2 UPK1B UPP1 USP32 UTP3 UTP4 VDAC1 WDR12 WDR3 YBX3 YRDC YTHDF1 YTHDF2 YWHAG ZC3H15 ZFP36 ZNF217
